CRCGN015_MCF10A.TP53.M_24H:I06
Homo sapiens, Harmonizome dataset Carcinogenome Chemical Perturbation Carcinogenicity Signatures

monoethylhexylphthalate 11.22 um perturbation at 24 h in MCF10A.TP53.M (Carcinogenome)

Set type: small molecule perturbation
Association: gene-small molecule perturbation associations by differential expression of gene following small molecule perturbation
Measurement: gene expression by L1000 assay

Increased expression (16):
MCOLN1, ABHD4, CARMIL1, INTS3, CCP110, IKBKE, ABCC5, HSD17B11, STAT3, KCTD5, TGFBR2, VGLL4, ACAA1, ABL1, SLC17A9, METRN

Decreased expression (7):
- TIMP1 (TIMP metallopeptidase inhibitor 1)
- ANXA2 (annexin A2)
- CANT1 (calcium activated nucleotidase 1)
- HMG20B (high mobility group 20B)
- STK25 (serine/threonine kinase 25)
- TIMM17B (translocase of inner mitochondrial membrane 17B)
- NLRP4 (NLR family pyrin domain containing 4)
